Organism: Homo sapiens
Source: Enrichr library LINCS L1000 Chem Pert
Set type: genes differentially expressed after treatment with a drug or compound
Resource: https://clue.io/

Up-regulated or higher (68):
ABCE1, ABI2, ANAPC5, ANGPT2, AP2S1, ARHGAP28, ATN1, ATP6V0A1, C6orf47, CACNA1D, CCDC30, CCND2, CHRNA2, CLCNKB, CNOT8, COCH, DBI, DDX28, DKFZP434A062, DLGAP1, DNAH3, DTNA, DUSP7, G6PC2, GPRASP3,
GYS1, GZMH, HAVCR1, HTR3A, IL27RA, JPT2, KAT7, KBTBD11, KHDRBS3, MAP2K2, MARS1, MEIS3P1, MT1G, MTMR7, MYO10, NBR1, NCR3, NFIB, NVL, OGT, PATJ, PDE4DIP, PGGT1B, POLR1HASP, PPP1R14B,
PPP2R5B, PPP2R5D, PRPF18, PRY, RNMT, RRP12, RTN3, SMYD3, ZNF10, ZNF839, ZNF84, ZNF93, ZNHIT1, ZNRF4, ZP2, ZPBP, ZRSR2, ZZEF1

Down-regulated or lower (33):
H1-1 AP1M2 PSMC6 APC2 ANK1 CD7 ARPC2 DHX29 GNG11 PRB1 PUM2 PVRIG DHRS2 HHEX CNTNAP1 MYDGF SGCB CEBPE ADRB3 IGL DSCR4 DPYD CD46 WDR26 AGXT
GAS2 QTGAL CENPS BAD NOP14-AS1 ATXN7L1 CIB2 DNAJC4

Set: CPC020 HT29 6H-piperacillin-10.0
